# CPT2

Organism: Homo sapiens
Source: Harmonizome dataset CM4AI KOLF21J CRISPRi Gene Perturbation Atlas
Set type: gene perturbation
Association: gene-gene perturbation associations by differential expression of gene A following perturbation of gene B
Measurement: gene expression by RNA-seq

carnitine palmitoyltransferase 2. The protein encoded by this gene is a nuclear protein which is transported to the mitochondrial inner membrane. Together with carnitine palmitoyltransferase I, the encoded protein oxidizes long-chain fatty acids in the mitochondria. Defects in this gene are associated with mitochondrial long-chain fatty-acid (LCFA) oxidation disorders. [provided by RefSeq, Jul 2008] (NCBI Entrez Gene Database, 1376)

Increased expression (250):
NOTO, WDR93, CCDC42, MLANA, C15orf62, C10orf90, ITGB3, CLEC5A, AANAT, PCDHGA12, TTC9B, SIX2, RSPH10B2, PLIN1, PLIN4, IL12RB1, ABCA13, NPIPB9, GABRR3, PCDHGA9, ALDOB, IL2RA, SLC22A9, TSPAN16, CSF1R,
FAM237B, AKR1C2, RNF39, DNASE1L3, THEMIS, PRICKLE4, CD160, PRELP, ZNF804A, VCX2, LRRD1, NR1H4, ERAP2, SCG2, GNLY, PRR23C, ASPDH, SGCA, DCAF4L1, SP5, PTGER1, MS4A15, CRH, TMCO5A, GFAP,
GPR101, KIF2B, RIMBP3C, BAAT, TAS2R10, GALR2, WT1, CPLX4, KCNJ4, APOA2, TLX3, OR12D2, BMP3, LGI1, CSNK2A2IP, DEPP1, RAB6D, H1-6, CLDN14, CAPN2, ACKR5, ABCC12, OR1C1, TMEM40, TBXT,
CFAP157, GARIN6, SPMAP2L, OR56B2, C3orf85, SPEGNB, LITAFD, SMIM45, SERTM2, GLYATL1B, CCDC197, XKR3, OR52E6, PCK1, DNMT3L, SLC22A14, ACR, TSSK4, XPNPEP2, GPR75, TMPRSS11D, COL20A1, SOX1, ATP13A4, KLHL30,
IRF5, CDSN, EXOC3L1, RASAL3, SLAMF6, TLR6, UROC1, MEOX1, LIX1, DSG1, PDE6C, FGF8, ZMYND10, CSTA, GPR12, HCRT, AQP6, GLOD5, DUOX2, KLHL41, IL21R, KAZALD1, OR56A4, KCNK3, CEACAM16,
PLA2G4E, CPO, SMIM22, AURKA, NGB, APOD, GAL3ST2, LRRC46, TREH, HUS1B, BCL2L15, MOS, LRAT, NKX6-1, ADAP1, KCNA1, CNR2, RIIAD1, FOXS1, IZUMO1R, CA5A, TEKT2, SLC31A2, FNDC1, CHRNA1,
SPEF1, ARL13A, TG, TF, CTSS, BCL2A1, MAPK11, AMIGO3, CLCA2, PSD2, CCDC166, ATP6V0D2, PLA2G1B, ZPLD1, RBP4, GHRH, ADAM20, IL37, SERPINC1, IL17B, OXER1, LRRC74A, CYP4B1, CLCA1, FZD1,
NPAS4, NUTM2B, TBC1D28, SMCO2, LIME1, GSDMA, ANXA9, ACOT1, BAHCC1, NPW, ACAA2, CKAP5, RPL3, NEIL2, FLNB, MROH7, SHISA5, KANSL2, ZNF33B, TRIM66, KMT2B, TSKS, DDX43, PTX3, NLRC5,
AP1S2, PKD1L2, MRI1, MAN2C1, NLRP6, ATP2A2, ZNF460, TNC, PDPN, BAZ2A, EDAR, CFAP119, PLEKHO1, PRICKLE1, VAV2, DNAJB6, NEDD8, SLC6A6, PLS1, CYP4V2, SPATA24, RPS5, ERVV-2, FBXL20, JAG1,
CCDC92B, MRPS18B, NCBP2AS2, ASTN2, PPHLN1, ODF2, PALS1, SCAND3, HMG20A, TNS1-AS1, CCDC183, KLRF1, ACAD11, GNPAT, PAQR8, MFN2, MYD88, TOMM34, PIKFYVE, PLOD2, RAB9A, GMCL1, KBTBD3, ADPRS, NOTCH3

Decreased expression (115):
IL17D CFAP126 DHRS2 IRS1 UBE2U FAM86B2 CCNB3 TNNI1 LOC124900192 CPLX1 ZNF491 CA9 ANKRD31 TNFSF4 ITGB1BP2 MYO1G MMP28 COL15A1 SLC28A1 OR2AJ1 TDRD6 CHRNG SMKR1 PRH2 MOG
VEGFD TMT1B SLC22A2 SAPCD1 COL17A1 CAPN14 CEND1 CCDC121 CASQ1 ARMC12 PRSS33 LSMEM2 CCN2 HS6ST1 USP18 HSD17B2 LEPR AVL9 YWHAE TOMM7 EVA1C TSNAX STARD8 ACE PA2G4
ITGA1 WDR53 PEAK1 SNAPC3 IKZF3 AMACR SLC27A1 ALDOA LBHD1 COL7A1 SLC15A5 TMEM213 PARVG EIF3J RDH14 CASR RASL12 GPHA2 CHMP1A METRNL LOC124904542 ZNF446 TFAP2C GPRIN3 KIF21A
RFX5 ZNF841 RSL24D1 VWA1 CD9 SCT MAPK15 MEIS2 RUNDC3B ZNF672 DYNC1H1 TP63 CHD2 HYCC1 VPS33A CCDC110 FKBP3 ZSCAN25 CPT2 HSF2BP NXT2 LIN28A CCDC39 GNGT1 M6PR
TCF15 DCUN1D1 NPY CD200 UTRN MORN4 RALGAPA1 TMC8 PRDM1 MAPK1 USP33 SLC25A21 ROGDI CERS1 SLC35G2
